# zardaverine-4793

Organism: Homo sapiens
Source: Harmonizome dataset CMAP Signatures of Differentially Expressed Genes for Small Molecules
Set type: small molecule perturbation
Association: gene-small molecule associations by differential expression of gene following small molecule perturbation
Measurement: gene expression by microarray

Increased expression (98):
- ACTG2 (actin gamma 2, smooth muscle)
- ADAM10 (ADAM metallopeptidase domain 10)
- ANGEL2 (angel homolog 2)
- APOE (apolipoprotein E)
- ARFGEF1 (ARF guanine nucleotide exchange factor 1)
- ARHGAP1 (Rho GTPase activating protein 1)
- ATM (ATM serine/threonine kinase)
- B9D1 (B9 domain containing 1)
- BCKDHB (branched chain keto acid dehydrogenase E1 subunit beta)
- BRIP1 (BRCA1 interacting DNA helicase 1)
- BTRC (beta-transducin repeat containing E3 ubiquitin protein ligase)
- BUB1 (BUB1 mitotic checkpoint serine/threonine kinase)
- C6orf62 (chromosome 6 open reading frame 62)
- CALM1 (calmodulin 1)
- CAPRIN1 (cell cycle associated protein 1)
- CBR4 (carbonyl reductase 4)
- CCNG2 (cyclin G2)
- CD72 (CD72 molecule)
- CDC14A (cell division cycle 14A)
- COMMD4 (COMM domain containing 4)
- CYP2D6 (cytochrome P450 family 2 subfamily D member 6 (gene/pseudogene))
- DCT (dopachrome tautomerase)
- EFS (embryonal Fyn-associated substrate)
- EIF4EBP2 (eukaryotic translation initiation factor 4E binding protein 2)
- EPHA1 (EPH receptor A1)
- ERN1 (endoplasmic reticulum to nucleus signaling 1)
- EXOC5 (exocyst complex component 5)
- F2RL1 (F2R like trypsin receptor 1)
- FAS (Fas cell surface death receptor)
- FGF13 (fibroblast growth factor 13)
- FH (fumarate hydratase)
- FRMD1 (FERM domain containing 1)
- FZR1 (fizzy and cell division cycle 20 related 1)
- GBP1 (guanylate binding protein 1)
- GGA2 (golgi associated, gamma adaptin ear containing, ARF binding protein 2)
- GRB10 (growth factor receptor bound protein 10)
- GSK3A (glycogen synthase kinase 3 alpha)
- GULP1 (GULP PTB domain containing engulfment adaptor 1)
- HERC4 (HECT and RLD domain containing E3 ubiquitin protein ligase 4)
- HLA-DMB (major histocompatibility complex, class II, DM beta)
- HOXA6 (homeobox A6)
- IPO8 (importin 8)
- ITGA10 (integrin subunit alpha 10)
- ITGB3 (integrin subunit beta 3)
- ITIH2 (inter-alpha-trypsin inhibitor heavy chain 2)
- KDM5B (lysine demethylase 5B)
- KLK13 (kallikrein related peptidase 13)
- LZTS3 (leucine zipper tumor suppressor family member 3)
- MAN1A2 (mannosidase alpha class 1A member 2)
- MAN2A2 (mannosidase alpha class 2A member 2)
- MCF2L (MCF.2 cell line derived transforming sequence like)
- MCL1 (MCL1 apoptosis regulator, BCL2 family member)
- MCM3AP (minichromosome maintenance complex component 3 associated protein)
- ME2 (malic enzyme 2)
- MSH6 (mutS homolog 6)
- MTRF1L (mitochondrial translation release factor 1 like)
- NR4A1 (nuclear receptor subfamily 4 group A member 1)
- PAPOLA (poly(A) polymerase alpha)
- PARD6B (par-6 family cell polarity regulator beta)
- PEX11A (peroxisomal biogenesis factor 11 alpha)
- PICALM (phosphatidylinositol binding clathrin assembly protein)
- PIK3R5 (phosphoinositide-3-kinase regulatory subunit 5)
- PLA2G1B (phospholipase A2 group IB)
- PRB3 (proline rich protein BstNI subfamily 3)
- PRIM2 (DNA primase subunit 2)
- PTPN22 (protein tyrosine phosphatase non-receptor type 22)
- PUS7L (pseudouridine synthase 7 like)
- RAB11B (RAB11B, member RAS oncogene family)
- RAP1GDS1 (Rap1 GTPase-GDP dissociation stimulator 1)
- RBBP9 (RB binding protein 9, serine hydrolase)
- RFC3 (replication factor C subunit 3)
- RGS14 (regulator of G protein signaling 14)
- RNF19A (ring finger protein 19A, RBR E3 ubiquitin protein ligase)
- RO60 (Ro60, Y RNA binding protein)
- SCAND2P (SCAN domain containing 2 pseudogene)
- SCGB1A1 (secretoglobin family 1A member 1)
- SCYL2 (SCY1 like pseudokinase 2)
- SGPP1 (sphingosine-1-phosphate phosphatase 1)
- SIGLEC6 (sialic acid binding Ig like lectin 6)
- SLC17A7 (solute carrier family 17 member 7)
- SMAD5 (SMAD family member 5)
- SOS2 (SOS Ras/Rho guanine nucleotide exchange factor 2)
- SPTLC1 (serine palmitoyltransferase long chain base subunit 1)
- SQLE (squalene epoxidase)
- SRPK2 (SRSF protein kinase 2)
- SSBP2 (single stranded DNA binding protein 2)
- STAB2 (stabilin 2)
- SUGP1 (SURP and G-patch domain containing 1)
- TASL (TLR adaptor interacting with endolysosomal SLC15A4)
- TFPI (tissue factor pathway inhibitor)
- TNFSF10 (TNF superfamily member 10)
- TPMT (thiopurine S-methyltransferase)
- TRPC3 (transient receptor potential cation channel subfamily C member 3)
- VAMP5 (vesicle associated membrane protein 5)
- WDFY3 (WD repeat and FYVE domain containing 3)
- XYLB (xylulokinase)
- ZNF573 (zinc finger protein 573)
- ZNF675 (zinc finger protein 675)

Decreased expression (98):
ARHGEF5, KCTD7, VPS39, RHPN1-AS1, LHX1, XYLT2, SEMA4D, FAAP24, INPPL1, ZNF747, NKX3-2, UNC119, FBXO31, VWA1, TMED1, ARC, TRPC4AP, LIN7B, TRIM25, CCDC186, PODXL2, AHDC1, CCNL2, RPL23AP32, CYP1A1,
GADD45G, DHX38, PLEKHM2, MED24, ARHGDIB, KLHL26, HSPA1L, GUCY1B2, SNAPC2, PTPRU, WDR18, TMEM121, SH2D4A, FHOD1, TIMM17B, SDC3, CAPN15, KCNK15, PTPRCAP, HDHD3, CIC, SEZ6L2, PPP1R13L, SPSB1, USP27X,
IFIT1, MINDY1, MICAL1, ZNF446, HP1BP3, NDRG1, HSPA2, IRF2BP1, ONECUT2, TIMM50, TUBA3C, NALF2, PITPNM1, ARID3A, KIAA0894, GLS2, LIF, CNN2, CDK3, CUEDC1, ERN2, IFI6, FAM110B, AXIN1, PMF1,
SEMA4A, TNFRSF11A, TBC1D10B, BFSP1, ANAPC2, VEGFB, MRNIP, GINS4, DYSF, SLC44A1, SLC9A8, BRPF1, ZBTB48, PACS1, ACIN1, ZNF324, ADCY7, RUFY2, BTD, TXLNA, NEUROD4, WDR19, MUC3B
